# LJP009 HT29 24H-SB-203580-1.11

Organism: Homo sapiens
Source: Enrichr library LINCS L1000 Chem Pert
Set type: genes differentially expressed after treatment with a drug or compound
Resource: https://clue.io/

Up-regulated or higher (42):
ABAT, ACKR3, AGR2, ALDH3A1, ASS1, CH25H, CHGB, CREB1, CXCL8, F13A1, FAM107A, G0S2, GALNT12, GALNT7, GATM, GOLM1, GSTM3, HHEX, IFI44L, IGKC, KRT18, LTF, MAP7, MAPT, MFAP5,
MXRA5, MYO6, NCAM1, NEAT1, NHERF1, NPEPL1, NQO1, PCLAF, QPCT, RAB2A, RGS1, RHOBTB3, TM9SF3, TSPAN13, TUBB2A, WNT5A, ZNF318

Down-regulated or lower (41):
TIMM17B LDB2 ENC1 MS4A1 CST6 APOD NVL GNLY FN1 SLC1A1 SYT1 SLC6A8 ADIRF TMX4 PTGDS CNN3 STAP1 KMO OSBPL10 ZNF395 IPO13 APOE CYP4B1 PLA2G7 CD8A
ORC1 FLRT2 FABP4 MTSS1 RGCC XIST TIMP1 MAOB IRAG2 AQP3 DNMT3A PAPSS2 BTG1 VDAC1 CD40 DNAJB6
